Organism: Rattus norvegicus
Source: Enrichr library DrugMatrix
Set type: genes differentially expressed in rat or human cells and tissues after a compound
Resource: https://ntp.niehs.nih.gov/drugmatrix/

Up-regulated or higher (305):
Serpina3n, Ttn, Msrb1, Polr2i, Sod2, Erp29, Adi1, Acsl4, Ythdf3, Iah1, HSD3B, Bcas2, Aif1, Pdia4, Tor1a, Rps10, Lcn2, Clu, Wfdc2, Psme1, Lamp1, Amacr, Prdx1, Csad, Ftcd,
Mrps25, Kansl1l, RGD1561181, Cyp2c11, Htra1, Slc17a5, Mrps24, Hprt1, Enpp2, Cyp7a1, Msmo1, Myd88, Tmem50a, Prkd3, Abcc6, Desi2, Cd63, Babam2, Selenbp1, Psma4, Pmvk, Mat1a, Pfdn5, Acad8, Mtarc1,
Cd302, Cfi, Csde1, Cyp2c6, Uox, Cstb, Serpina11, Apoa1, Abhd14b, Gdi2, Fabp7, Sult1e1, Ugt2b15, Cyp2a2, Emc3, Slc25a10, Rdh16, Trap1, Stbd1, Ugdh, Clpp, Tmem14c, Mrpl9, Cdc42, RT1-Da,
Idi1, Creg1, Orm1, C4bpa, Pxmp4, Stmp1, Cox14, Grhpr, Ppp1cc, Bsg, Serpina7, Khk, Rpl10a, Slc25a33, Yipf1, Dcxr, Crym, Stat3, Selenop, Slc27a2, Vps25, Gc, Hadh, Fkbp1a, Apoa2,
Psmb7, Fkbp11, Serpind1, Pacsin3, Mvk, Txn1, Baat, Mgat2, Cox19, Slc38a3, Nipsnap1, Sc5d, Yrdc, A2m, Mat2b, Mcee, Ypel3, Gda, Acaa1b, Psmb10, Mrps16, Naxe, Rps15, Mrpl16, Mrpl41,
Plg, Tmem256, Arf5, Hpn, Puf60, Gsta2, Pfdn1, Cpq, Tmt1a, Baz1b, Cyp3a18, Ctss, Cp, Fmo1, Degs1, Akr1d1, Tpsb2, Hrg, Mtch2, Fgb, Rbm25l1, Rnls, Masp2, Tmem205, Npm1,
Serpina10, Pnpla2, Cideb, Nedd8, Psmd3, P4hb, Dio1, RGD1565157, Cldn3, Glce, Sec22b, Mterf4, Acox2, Cpn1, Pcsk6, Tprg1l, Cpt1a, Acp2, Clic2, Alb, Tbca, Soat1, Nubp1, Copb2, Rcl1,
Haao, Higd2a, Rdh11, Rarres2, Cox17, Jade1, Ugp2, Sds, Cpb2, Pbld1, Adh4, Cops9, Isyna1, Nupr1, Cbr4, Lsr, Kansl2, Gemin6, Btf3, Ndufb8, Cyp3a23-3a1, Pemt, Npc2, Spp2, Ndufb11,
S100a9, Dnajc15, Ak3, Sdf2l1, LOC685548, Slc22a7, Usp3, Dmac1, Pfkfb1, Stat2, Hspa8, Rnf139, Slpi, Igfbp2, Srsf5, Gdf15, Tat, Mbl1, Prdx4, Ctsc, Glyatl2, Psmd13, Bri3, Tyrobp, Isoc2b,
Uxt, Gnb1, Lrp1, Polr2c, Dram2, Herpud1, Sar1b, Cyb5a, Ghr, Tuba1b, Slc10a1, Eif2s2, Hsd17b2, Trappc6a, Ipo7, Agxt2, Jtb, Hacl1, Gtf2b, Psma1, Dhrs1, C18h18orf32, Samm50, Ung, Ywhah,
Cox7a2l, Stap2, Klkb1, Hmox1, Hp, Asgr2, Tmem176a, Vps29, Pnp, Psmb3, Plac8, Acadvl, Ubl4a, Swi5, Mbd3, Hoga1, Cyp2c22, Aph1a, Serping1, Grpel1, Mpc1, Prdx2, Tst, Ccs, Lamtor1,
Nrbp2, Lrpap1, Ciao2a, Ostf1, Sdc2, Proc, Rab11a, Selenow, Comt, Tmem126a, Pgrmc1, Alad, Slc2a2, Zeb1, Slc37a4, Dus1l, Col18a1, Tnfrsf9, Gstm1, Gsta3, Txnip, Mgst1, Acp3, Pold4, Lcat, Ces1e,
Serp1, Nit1, Rpl39, Pcolce

Down-regulated or lower (295):
Gk, C2, Lage3, Tars1, Osgin1, Mif, Cdh1, Ubl3, Pacc1, Fabp1, Hspe1, Vrk3, Kank1, Sult1a1, Ccdc80, Maob, Syvn1, Canx, Srsf11, Uqcrh, Adtrp, Smpd1, Rpl29, Atp5mc3, Stard7,
Glul, Akr7a3, Insig2, Slc25a30, C1qbp, Kdelr2, Vdac3, Lipc, Enpp3, Ndufb10, Hao2, Ldhal1, Tspan31, Ddc, Ndfip1, Park7, Bkgd, Dusp2, Mtx2, Gjb1, Irf2bpl, Cxxc5, Hibadh, Atp5mf, Tgoln2,
Ece1, Vtn, Tmem150a, Rfk, Tmem135, Dgat2, Avpr1a, Uqcrc2, Id2, Nlgn2, Glod5, Rpl23, Ssx2ip, Atp6ap2, Stt3b, Cyp51, Mlycd, Hsd17b6, Vps51, Cops2, Cox5a, Fetub, Acsl1, Banf1, Cdo1,
Arf4, Pgam1, Stmn1, Rbp1, Pxmp2, Cdc50a, Atp5pb, Aadat, Pigr, Tsc22d1, Nrep, Pyroxd2, Clpx, Gamt, Upb1, LOC120102456, Hmgn1, Sod1, Zfp36l1, Ube2g2, Gchfr, Crot, Pts, Rrp7a, Sumo3,
Hmga2, As3mt, Chpt1, Ppp1r3c, Ntmt1, Pgk1, Ca3, Atp5f1c, Mrps5, Asic3, Apoc1, Sert1, Apcs, Selenoi, Ndufb7, Secisbp2l, Rcbtb2, Tcp1, Ibsp, Shmt2, Mrps30, Rpl10, Hnrnpm, Tmed7, Popdc2,
Slc39a8, Zfand6, Fahd2a, Cdip1, Rpl6, Kynu, Perp, Acaa2, Papss2, Stac3, Vegfa, Ei24, Gnpnat1, C3, Adora3, Gckr, Dhtkd1, Acadl, Calm2, Os9, Diaph1, Atp5f1a, Ybx3, Slc25a25, Rbbp7,
Pabir1, Atp5mc1, Nfib, Fads1, Rbis, Prodh1, Snrpb, Retsat, Nme2, Plbd2, Auh, Hnrnpk, Mpnd, Tmed9, Rps17, Marchf6, C4bpb, Esd, Dapk1, Rps3a, Apoe, Mxd4, Ninj1, Pgap6, Ran,
Asgr1, Dpys, Ldha, Sigmar1, Psmb4, Trappc13, Scn4a, Pecr, Irak1, Pon1, Mmp2, Med1, Cyp2e1, Rpsa, Fyttd1, Pcbp1, Itih4, Aldh6a1, Icam1, Havcr1, Serpina3c, Tfrc, Etfb, Csrp1, Helz2,
Tsku, Mtarc2, Akr1c14, Cyp4f6, Usp14, Tubb4b, Faap24, Ahcy, Zc3h15-ps3, Sdhd, Notch2, Hspa5, C9, Akap4, Cyp2f4, Chka, G6pc1, Fth1, Map2k5, Tagln2, Zfhx4, Ndufa5, Rpl12, Inhbe, Lhpp,
Pck1, Lypla2, Pnrc1, Capn15, Phb2, Mgat3, Eef2, Mdh2, Man1a1, Rab5if, Sgta, Xpo7, Acads, Nsdhl, Carhsp1, Cyp1a2, Copz1, Mrps35, Chst10, Mag, Acly, Tpt1, Smad5, Itpa, Gucy1b2,
Sypl1, Ghdc, Ephx1, F5, Kcna2, Isca2, Pah, Srd5a1, Ptcd3, Nfe2l2, Dstn, Itih3, Lman1, Scarb1, Immt, Gbe1, Mfn2, Nptxr, Rnase4, Azgp1, Cxcl12, Rps8, Tsen34, Ang, Ccl6,
Cfl1, Clta, Cd74, Ehhadh, Tacr1, Sult2a1, Ndufs2, Son, Cltc, Psmd2, Vmp1, Pon2, Slc25a20, Nipsnap3a, Napa, Ankrd13c, Ndufa3, Apoa5, Rida, Urod

Gene set: Sulindac-64 mg/kg in Corn Oil-Rat-Liver-3d
